# metoprolol homo sapiens gpl96 gds2021 chdir

Organism: Homo sapiens
Source: Enrichr library Drug Perturbations from GEO 2014
Set type: genes differentially expressed after treatment with a drug or compound
Resource: http://www.ncbi.nlm.nih.gov/geo/

Up-regulated or higher (83):
- PFN1 (profilin 1)
- PPIB (peptidylprolyl isomerase B)
- FTH1P5 (ferritin heavy chain 1 pseudogene 5)
- EIF1 (eukaryotic translation initiation factor 1)
- HSPA8 (heat shock protein family A (Hsp70) member 8)
- RPL10A (ribosomal protein L10a)
- RPL35 (ribosomal protein L35)
- RPLP0P6 (ribosomal protein lateral stalk subunit P0 pseudogene 6)
- TUBA1C (tubulin alpha 1c)
- ACTG1 (actin gamma 1)
- RPLP2 (ribosomal protein lateral stalk subunit P2)
- KPNB1 (karyopherin subunit beta 1)
- RPL7A (ribosomal protein L7a)
- RPL32 (ribosomal protein L32)
- FTH1 (ferritin heavy chain 1)
- RPS3A (ribosomal protein S3A)
- CCT4 (chaperonin containing TCP1 subunit 4)
- EEF1A1 (eukaryotic translation elongation factor 1 alpha 1)
- PDIA6 (protein disulfide isomerase family A member 6)
- RPL38 (ribosomal protein L38)
- TUBA1B (tubulin alpha 1b)
- PSMA1 (proteasome 20S subunit alpha 1)
- YBX1 (Y-box binding protein 1)
- CCN1 (cellular communication network factor 1)
- RACK1 (receptor for activated C kinase 1)
- RPS10 (ribosomal protein S10)
- MT1X (metallothionein 1X)
- EIF4A1 (eukaryotic translation initiation factor 4A1)
- RPS17 (ribosomal protein S17)
- RPL17 (ribosomal protein L17)
- RPS28 (ribosomal protein S28)
- ENO1 (enolase 1)
- CD59 (CD59 molecule (CD59 blood group))
- NACA (nascent polypeptide associated complex subunit alpha)
- PRDX1 (peroxiredoxin 1)
- S100A6 (S100 calcium binding protein A6)
- SLC25A3 (solute carrier family 25 member 3)
- RPS15A (ribosomal protein S15a)
- RPL3 (ribosomal protein L3)
- RPL19 (ribosomal protein L19)
- RPL27A (ribosomal protein L27a)
- CD63 (CD63 molecule)
- RPL18AP3 (ribosomal protein L18a pseudogene 3)
- RPL7 (ribosomal protein L7)
- RPL24 (ribosomal protein L24)
- RPLP0 (ribosomal protein lateral stalk subunit P0)
- RPL10 (ribosomal protein L10)
- MT2A (metallothionein 2A)
- RPL15 (ribosomal protein L15)
- RPS16 (ribosomal protein S16)
- RPS29 (ribosomal protein S29)
- UBB (ubiquitin B)
- RPS19 (ribosomal protein S19)
- RPL8 (ribosomal protein L8)
- ACTB (actin beta)
- SGK1 (serum/glucocorticoid regulated kinase 1)
- RPL13A (ribosomal protein L13a)
- HINT1 (histidine triad nucleotide binding protein 1)
- PPIA (peptidylprolyl isomerase A)
- HSP90AB1 (heat shock protein 90 alpha family class B member 1)
- TUBB4B (tubulin beta 4B class IVb)
- RPS3 (ribosomal protein S3)
- RPL36A (ribosomal protein L36a)
- RPL12 (ribosomal protein L12)
- ANXA2 (annexin A2)
- EEF1G (eukaryotic translation elongation factor 1 gamma)
- GAPDH (glyceraldehyde-3-phosphate dehydrogenase)
- TUBB (tubulin beta class I)
- RPL41 (ribosomal protein L41)
- 221798_X_AT
- PKM (pyruvate kinase M1/2)
- UBA52 (ubiquitin A-52 residue ribosomal protein fusion product 1)
- RPS11 (ribosomal protein S11)
- COL1A1 (collagen type I alpha 1 chain)
- RPS6 (ribosomal protein S6)
- CCL2 (C-C motif chemokine ligand 2)
- MT1E (metallothionein 1E)
- MYL12B (myosin light chain 12B)
- RPS2 (ribosomal protein S2)
- RPS7 (ribosomal protein S7)
- RPS15 (ribosomal protein S15)
- RPL30 (ribosomal protein L30)
- RPL31 (ribosomal protein L31)

Down-regulated or lower (104):
221419_S_AT, ACTN1, ACTR3, ADM, ARHGDIA, BASP1, BHLHE40, C6orf62, CALM1, CANX, CEBPD, CKAP4, COL1A2, COL4A1, COL5A2, COL6A1, COL6A3, COPA, CXCL3, CXCL8, DDIT4, EIF1AX, ESD, FBN1, FN1,
FTL, GBE1, GJA1, H3P6, HILPDA, HMGB1, HMGN1, HNRNPH1, HSP90B1, HSPA1A, ICAM1, IER3, IGFBP7, IL1A, IL1B, IL6, IL6ST, INHBA, IRF1, ITGAV, ITGB1, JUN, JUND, LAPTM4A, LIF,
LOXL2, LRRFIP1, LTBP1, MARCKS, MICAL2, MXI1, NACA4P, NCKAP1, NPM1, NPTN, NR1D1, P4HB, PFKFB3, PLOD2, POSTN, PPP1R3C, PTGS2, PTPRO, RAB1A, RLIM, RPL18, RPL39, RPS20, RPS26, RPS27A,
RTN4, SAT1, SEC22B, SERPINE1, SLC39A14, SOD2, SRGN, SUB1, SUMO2, TBCA, TFPI2, TGFBI, THBS1, TMX1, TNFAIP3, TNFAIP6, TNFAIP8, TPM1, TPT1, TSC22D1, TUBA1A, VCAN, VEGFA, WSB1, YBX3,
YWHAB, YWHAE, ZFP36, ZFP36L1

Study: GDS2021
